# LJP006 BT20 24H-mitoxantrone-0.12

Organism: Homo sapiens
Source: Enrichr library LINCS L1000 Chem Pert
Set type: genes differentially expressed after treatment with a drug or compound
Resource: https://clue.io/

Up-regulated or higher (88):
ACADVL APOC1 ATF3 ATP1B1 BTG3 CADM1 CCL5 CCN1 CCN2 CD36 CD83 CDKN1A CPE CSF2RB CXCL13 CXCL2 DDX3Y DEPP1 DMD DST DUSP10 DUSP14 DUSP2 DUSP5 EFEMP1
EGR1 EGR3 EIF1AY ENO2 EZH2 FCER1G FEN1 FHL1 FILIP1L GADD45A GADD45B GATA3 GEM GPER1 H2BC12 H2BC12L HBEGF IFRD1 IL2RB JUN KLF4 KRT14 KRT15 KRT16 LGR5
LHX2 LPL LYST MAFF MAST2 MET MPDU1 NEFL NELL2 NIBAN1 NID1 NR4A1 PALLD PALMD PDE8B PGF PLEK PMAIP1 PPP1R15A PRF1 PROS1 PTN RCAN1 REEP1 RGS1
RGS2 RPA2 RPS4Y1 SAMD4A SHOX2 SLC25A4 SNX11 ST6GALNAC2 STK38L SYBU TNC TNFSF10 ZWINT

Down-regulated or lower (64):
BACE2, NPDC1, RBM47, PBX1, RPS11, LTF, AKR1C2, SPINT1, SORL1, ITGB5, HMOX1, GOLM1, CP, ABCC4, SLPI, PLCB4, VCAN, SH3YL1, YWHAB, S100A12, DLGAP5, ELANE, PLK1, CDC20, TPM4,
SH3BP5, CRISP3, MAOA, RNASET2, PSRC1, KRT19, AKR1C3, MPO, AKR1B10, FN1, LRRC41, S100P, HSPA1A, PLIN3, AURKA, SCG5, TBC1D16, GPX2, CENPA, LXN, NQO1, F2RL1, MN1, DHRS2, CD24,
NR2F6, IL1R1, TM4SF1, APP, KIF20A, POLR2I, AKR1C1, DEFA4, CA12, NDN, TXNDC9, PSCA, FAM171A1, MAGED1
